Screen: Cell-essential genes in U-251MG
Species: Homo sapiens
Database: BioGRID ORCS
Description: To identify gene hits at an FDR < 0.05, ORCS estimated FDRs for the CERES Avana dataset using customized gold-standard positive and negative sets of genes. The custom positive set included genes essential in at least 90% of cell lines in both the CERES Avana dataset (PMID:29083409) and the 10 lines included in Bertomeu et al. (PMID:29038160). The custom negative set included genes essential in zero cell lines from one of the two datasets and in <=10% of the other dataset.
Cells: U-251MG (Glioma Cell Line)
Setup: Timecourse, 21 Days
Phenotype: cell proliferation
Library: Avana (CRISPRn, knockout, Cas9)
Format: Pool, negative selection
Genes scored: 17670
Analysis: CERES
Hit criterion: Score.2 (FDR) < 0.05
Study: Meyers RM (2017), PMID 29083409

Hits (1987):
PSMA6 SNRPD1 GINS2 PSMA1 YARS1 PSMA3 RAN NARS1 EIF2S1 PDRG1 DBR1 POLR1C CCT3 PSMB3 PUF60 CDC123 SMU1 POLR2L PSMB5 POLR2E SNRPB ESPL1 MAK16 LRR1 PRPF19
BUB3 UTP4 WDR18 SARS1 WDR82 POLR3A PPWD1 DYNLRB1 WDR43 POLR3B ANKLE2 PELP1 SNRNP200 TRMT112 PSMD14 RUVBL1 SS18L2 SF3A1 CDK7 POLR3H PHF5A AIRIM ATP6V1F RPS20 PSMA5
SNRPF CHAF1B RPL37 RPL12 NEDD8 MASTL PRC1 CDC45 MAD2L2 RPP21 TBC1D3C LSM2 NUDT21 FARSB SRSF2 NEDD1 DTL RPS11 RPS29 PSMA2 CDC16 CDK1 KPNB1 NCBP2 ARL2
KARS1 POLR2I ATP2A2 CCT4 LYRM4 ATP6V1B2 VPS25 MYC TXNL4A TRNT1 KIF11 GGPS1 PSMD7 SYS1 DHX37 ECT2 PDCD2 DNAJC17 LUC7L3 RNGTT VCP SDE2 RBM14 U2AF1 CDIPT
ATP6V0C NELFB DDX55 DPAGT1 LTO1 XAB2 BUD31 CLNS1A EIF5 RACK1 MTOR MRPL21 TUBB GUK1 ELOB CHEK1 INTS11 WEE1 PCNA SOD1 RABGGTB OSGEP BUB1B POLR2J RRM2
CARS1 RFC2 DTYMK SAE1 NAA50 SEC13 SRP54 MED30 EIF2B3 PPP2R1A WDR55 POLR3F EEF2 CDC23 RTCB FBL FEN1 COPB2 HNRNPH1 PRPF38A DDX49 AARS1 PMPCA DHX15 PSMA4
YARS2 RBM22 PRPF8 CDC20 ISCU COPB1 RSL24D1 FAU POP5 SNU13 THAP1 TOP2A RCC1 NOP58 TARS1 DONSON ISY1 TRIAP1 POLD3 CDC5L RUVBL2 AURKB DDB1 RFC3 SF3A2
SEC61A1 RRP12 LSM7 CSE1L SMC3 SPC24 RPS6 MCM5 RPL18 UTP15 SNAPC1 SF1 CIAO1 DNAJC9 ATP6V1A SBDS PWP2 ETF1 EIF3G TIMM10 ROMO1 PPP1R8 RPS15A CPSF4 DDX56
CTCF SNRNP25 RABGGTA MTBP DNM2 RRM1 NOP10 HNRNPK TCP1 RPS13 CENPN BUD23 TUBG1 SNW1 SUPV3L1 RPS16 UBTF TIMELESS SPOUT1 DDX54 MMS22L HSPA9 ALDOA RPL4 URB1
PRELID3B XRCC6 ALG11 IMP4 PRPF31 CSNK2B SF3B4 RPL3 PSMB4 POLR2A TAF1C RACGAP1 MCM6 PLK1 TUBGCP2 CDC27 XPO1 RPL23 LONP1 MTPAP TINF2 KIF18A MIS18A YJU2 POLR3K
RAD9A SNRPA1 TSR1 BIRC5 RPL7 PPP1R12A BRF2 PSMB6 RPLP2 CCT2 DDX10 RPL11 MARS2 TXN DUT NIP7 SRSF3 GPN2 RSL1D1 PAFAH1B1 MTREX RPL19 CLP1 SNRNP35 TRAPPC3
DHDDS DDX47 EIF3CL NXT1 SRBD1 GTF2B PFDN2 DCTN5 CDC7 PRMT1 ALG1 RPL8 NAT10 MED8 UBL5 ELL WDR77 NOP2 METTL16 EIF1AD POLE SSU72 NOL9 EIF4A1 MMS19
FNTB MED11 ACTL6A RPL10A GTPBP4 SRSF7 HARS1 TONSL SMC2 TAMM41 GAPDH PPA1 THOC7 POLR1A CDCA8 SACM1L YKT6 RPS24 COPA TOE1 CWC22 TTC27 POLE2 ECD EIF3I
GINS1 YRDC ANAPC11 CPSF1 RPS17 TRAPPC1 RNPC3 WDR1 CHAF1A CENPW ATP6V1G1 SF3B3 CHCHD4 NMD3 ANAPC2 HIRA RPL27 CRNKL1 AK6 SNAP23 RPS9 XRN2 HYOU1 PRPF6 PSMB2
MCM2 NUF2 EIF4A3 RAE1 RPLP0 PSMD4 GINS4 EIF3E SF3B5 LSM8 ZBTB11 RPL17 NOC3L CSTF1 UBE2I UBE2N WBP11 PES1 CENATAC POLR2C PSMG4 TBC1D3H CHMP4B LETM1 POLR2D
ACTR6 CTNNBL1 PRIM1 NOL10 PABPC1 GTF2A2 RPF2 CNOT3 PSMA7 EARS2 DYNC1H1 NUP85 SENP6 ATP6V0B AFG2B KIF23 ORC6 RPL24 SNRPE MCM7 RPL14 LSM6 NSMCE1 PSMC3 EXOSC2
SNRPD2 TBCB SNAPC5 FOXD4 POLR2B CRCP TRAPPC8 COPS3 CTDP1 NFS1 CHD4 NUTF2 SNAPC2 H3C15 INTS9 SNRPC SLC39A7 ZPR1 BMS1 RPS25 PLK4 SEH1L EIF3A XRCC3 NCAPG
NMT1 NOP56 CFAP298 HSPA5 NIFK GEMIN5 SRP14 XRCC2 CCT8 ARMC7 CNIH4 UBE2M ZMAT5 AFG3L2 RTTN SBNO1 TOP3A PHB2 PSMD13 SLU7 UBA2 RPP40 TOMM22 PYROXD1 PSMC5
DPH3 PSMD6 POLR1B MED4 CIAO3 PAK1IP1 TSPYL5 NCAPD3 HAUS5 POLR2K NCAPH2 CDK9 PDCD11 HDAC3 RPA3 WNK1 INTS3 CPSF3 OIP5 MAGOH MRPL43 TMA16 PGS1 EIF2B2 MED17
CAPZB CCT5 CDAN1 IMP3 MAD2L1 VRK1 RPTOR RNMT DDX41 IARS1 COPS5 SRSF10 RPL18A CHMP2A TAF6 ERH WARS1 EPRS1 GTF2H4 CHMP6 TRRAP MRPL57 METTL14 PHB1 SUPT16H
MARS1 SAP18 NUP43 NDOR1 ELP3 GPN1 RANGAP1 VMA22 HINFP TUT1 EMC7 VARS1 RAD21 FBXO5 PTPMT1 WDR12 USP5 MRPS14 EIF3B MED22 GEMIN6 COPZ1 USP36 SUPT6H SFPQ
NUP93 POLR2G MCM4 NPLOC4 NSF RPS23 NUP133 PPP4C DMAP1 ZCRB1 ATP5F1B RAD51 MNAT1 RPL31 SART3 PSMG2 ARIH1 DHX33 FCF1 POLR1H CDT1 SPC25 U2AF2 EIF3M RBBP5
ALG2 ZNHIT2 GTF2E1 DYNC1I2 PRELID1 ELP6 RAD51D MED6 NXF1 UTP20 BANF1 VPS28 RPL9 HAUS1 TTC4 WDR75 GRB2 GNB1L ZMAT2 VHL CDC42 ACTR2 PPIE RPA1 RFC5
CRLS1 TARDBP MRPS21 GSPT1 EXOSC8 NRDE2 SUPT5H LARS2 CCND3 RPS27A PKM EIF3D ELP5 RPS28 NDC80 ALG14 RPL5 GPN3 CENPK RPN1 NOC4L RBM19 CPSF2 SHQ1 HNRNPC
PCID2 NAA15 DDX11 RIOK1 DHPS SCAP LSM3 PSMG1 BYSL TOMM20 KRABD5 TRAPPC4 GFM1 TTI1 DAD1 KRR1 ELP2 BRIX1 QARS1 SAP30BP SF3A3 SNRPB2 ARCN1 TPI1 DHX8
LSM4 MIS18BP1 ACSL3 PCF11 SF3B1 UBA3 BRD4 DOHH SKIC8 RPL27A PMPCB GARS1 WDHD1 ZNF830 SEC61G EXOSC4 NCBP1 HEATR1 UQCRH WDR74 POLR1E MRPS16 BORA ELAC2 TARS2
RPL13 POLD1 PAM16 TBCD ILF2 NSA2 EXOSC5 MRPL39 SPCS2 MDN1 EFTUD2 CYCS DDX6 ABCE1 SPRTN RPL37A RPS12 ELP1 PSMC6 RBM25 PRMT5 WDR5 PSMB7 RPL38 IFITM2
PKMYT1 IARS2 ANKRD20A2P AURKA KAT8 MRPL33 MRPS11 RPAP1 SLC25A26 RBM39 CENPP HSPE1 ESF1 HSD17B12 SNRPG RPL32 DCTN6 CCNA2 MRPL10 IPO11 RPS18 NCAPG2 SNAPC3 NOP16 THG1L
INCENP NACA CSTF3 TIMM44 TRAIP CDC37 SRSF11 RPS3 ZNF492 NVL CRKL NUS1 PGD HSPD1 RBBP6 UFM1 SGO1 RPE RPP30 RNASEH2A MRE11 NRF1 CMTR1 SNF8 EIF5A
FDXR TIMM9 FARSA ARMC5 AHCTF1 PTPA MED1 URI1 JAZF1 NOB1 PRPF4 TRMT5 PPP1R10 PABPN1 PFDN6 RRP1 TRAPPC11 RMP64 PSMG3 MFAP1 MRPL16 LSM5 SNRPD3 SSRP1 CENPA
SARS2 WDR24 MRPL20 MBTPS1 EXOSC10 GTF2E2 ATL2 SMG1 RPLP1 SKP2 RBBP8 ANAPC4 MRPL55 TUBA1C NCKAP1 XRCC1 MRPL4 MLST8 ACTR10 HNRNPU CDC6 RRS1 RPS19 PNPT1 NOL6
DAP3 PLRG1 SYMPK DARS1 PARS2 TOMM40 DSN1 ACTR8 VMA12 RPS8 ZNF236 CKAP5 RPL35 PMF1 EBNA1BP2 TICRR ZNF559 PSMD2 WDR70 SSBP1 GTF3A MRPL18 RPS14 PPAN MRPL12
PIK3C3 GTF2H1 TANGO6 ADAT2 RPL7A SPDL1 CTR9 HJURP VIRMA SMARCB1 CUL1 KANSL3 CACTIN RNASEH2C INTS1 YEATS4 EIF2B1 IPO13 RPAIN GRPEL1 DR1 PWP1 TIMM13 RARS2 RTF2
THOC5 EAF1 DDOST POLG UTP23 SRFBP1 PPP2CA RAD17 WDR83 CHTF8 MPHOSPH10 CUL2 UPF1 TEDC1 PTCD3 WWTR1 LSM10 TSEN2 RPP25L SYF2 TTK ITGAV EIF6 EWSR1 PSMC4
TPT1 DNAJA3 TUBGCP4 RBMXL1 SMC6 MRPS23 CDK2 DDX51 PI4KA TFB2M RFT1 TOP1 XRCC5 TNPO3 GNL2 DNAJC11 TAF7 LARS1 GTF3C6 CDC73 GRWD1 ZNF207 EEF1A1 RBM48 MRPS6
TAF2 RPP14 PPA2 NHP2 RPS21 TGS1 VEZT CINP NAE1 PSMC1 POLA2 PGAM1 EIF4G1 NELFCD SPCS3 HAUS4 EIF3F CDC40 PREB NOL12 RPS2 TUBGCP5 CIAO2B TXNL4B TP53RK
PRPF38B METTL3 NAA20 TUBGCP3 MRPL53 RMI1 USPL1 VARS2 SNAPC4 SETD1A STRAP ILF3 TBL3 SNRNP70 BOP1 PAXBP1 UBE2L3 SNRNP27 MFN2 MRPL15 NAPA PPARGC1B IPO9 CHCHD1 POP1
SF3B2 UFD1 MED18 NUP205 RBBP4 SSB ANAPC15 NLE1 RARS1 POTEG IK ZNHIT3 MRPL41 SCFD1 TRA2B NSUN4 RPL23A AGAP6 URM1 SRRM1 RPS15 EIF4B HEMK2 MRPS25 UBAP1
SASS6 TBCA CFL1 EMC3 LDHB DNM1L RPA2 RTRAF EXOSC7 PDAP1 COPE ST20-MTHFS AQP7 MRPS24 INTS4 LRPPRC NOP14 MAU2 RRN3 MRPL32 TAF8 PSMD11 ATR EXOC3 PSMD3
RPN2 NAPG RICTOR METAP2 SKA3 MRPS22 RBM8A CIAPIN1 MCMBP PPIL4 EIF4E SNIP1 GALP RAC1 SNUPN MCM3AP RPS5 POLR2F POLRMT MRPL45 FAM25G SGF29 TPRKB LCE1C ZC3H8
KNTC1 MIOS LTV1 RPL15 POLR1F ATP5F1A EP400 PSMB1 CCNH RPL36AL TUBE1 MRPL35 PPP1R7 ATP5F1E TSEN54 XPO5 PPP1R11 KTI12 ABCF1 ATP5F1C SMN2 CHERP MYBBP1A PRORP VMP1
MED26 POLR3C H2BC11 FMC1-LUC7L2 ATP5F1D UTP18 GPS1 PFDN1 TBCC ORC5 SF3B6 BANP ANAPC5 CMPK1 TRAPPC5 DDX20 TICAM2 NUBP2 NUP214 MRPS5 STX5 PLA2G10 STX18 ATP5ME NDUFS5
ZNHIT6 ARPC3 NSMCE3 GTF2F2 CCT6A COPS6 LSM11 PDCD6 MED7 COPS4 KNL1 TADA3 EFL1 ATP1A1 ERCC2 TMED7 ARPC4 GFER COPS8 UTP11 KIN ATP6V1E1 H2BC13 WDR7 RRP7A
TERF2 POLR2H PSMD1 MOCS3 NUCLEOLIN MRPL28 CDCA5 HUS1 NOTCH2NLA HMGCS1 NSL1 PAF1 SRSF1 MTG2 TSG101 TMEM258 GNL3 FARS2 BRF1 THOC1 MIS12 CHMP3 TRIT1 NHLRC2 CEBPZ
CCNK HARS2 DICER1 HSPE1-MOB4 ARFRP1 NUP88 NUBP1 SART1 EIF2B4 PPP6C H2BC14 HSCB HLA-C SEM1 AHCY XPOT CHMP7 NAA25 NBAS NDUFAB1 SMC4 THAP11 FIP1L1 TWNK SLC7A6OS
SOX2 FTSJ3 NELFA MRPS10 MRPS12 MRPL14 TFIP11 POLD2 SMNDC1 ETFB PDPK1 PTPN23 GEMIN7 DRAP1 PSME1 DNAAF10 INPP5K POLR3E QRSL1 OR2M3 HAUS6 IPO7 MED24 GMPPB DCTN2
CCNB1 DHX9 CHORDC1 TUBD1 PHF12 DDX59 MRPL23 RCC1L RRP15 GET1 RAD51C PCBP2 COG3 SUMO2 NUP98 SNRNP40 ANAPC1 ADAT3 NRBP1 SMG6 AARS2 MVK MIPEP GGTLC2 CDK6
OR4F4 KRI1 RPS7 EIF3H EEF1G DDX23 ESS2 INTS5 SRP68 TTC1 USP39 RPS3A HMGN2 TBCE MEPCE PRPF3 DDX1 CEP192 TFB1M NOP9 RCL1 NOL7 MVD TLN1 MYH9
SPDYE1 MRTO4 ATP6V1C1 SKP1 MED20 MRPL2 SEC62 U2SURP IFITM3 YAE1 TAF10 CYB5B BRAT1 HAUS3 BUB1 ZNF574 SMG5 OR7A17 ICE2 LSG1 GINS3 TRMT61A TAF1A EMC1 GTF2H5
PTPN11 KIF14 MRPS35 CLDND1 TOPBP1 H2AX BCLAF1 RNF14 NARS2 NOS1AP SRP72 UBA52 WDR3 AQR TTF2 INTS6 BAP1 TERF1 RAD51B CWF19L1 DDX42 MRPL17 ACACA GTF3C2 NUDC
NBEAL1 ATP5MF MEN1 TELO2 MRPL36 YJU2B EXOSC6 ALG1L1P OR5K2 UBR4 RNF8 TPX2 YBX1 NFYC AFG2A RPAP2 CEP131 CCDC59 ORC3 H2BC4 CCNC NUCB1 EEF1B2 CCDC174 PTK2
NOP53 DHX16 FERMT2 MAT2A INTS8 DOLK NOPCHAP1 HAMP GTF2H3 KRT10 UBR5 WDR46 TTI2 CHMP5 MRPL22 RPL36 MRPS27 RPF1 RHEB TAF5 SPATA31A6 NFYB TEAD1 SEC63 SRP9
MRPL34 PSMD12 KANSL2 NOL11 INTS7 ZNF317 DCLRE1B MRPL13 CCDC86 ITGB5 MRPL9 DHFR DNAJC8 DIS3 CEP43 GBF1 PNKP DENR INTS14 MRPS2 FDPS RARRES2 TMED2 OSTC SRSF6
FNTA AASDHPPT CNN2 WDR33 DARS2 GEMIN4 UPF2 DNLZ METTL17 NUMBL NSMCE2 COA7 RPL28 MRPL3 SAMM50 VPS13D GET3 CENPH AKIRIN2 BCL2L1 OR8D1 STXBP3 MRPL46 RPL17-C18orf32 MED21
BNIP1 COPG1 INTS13 ZNF253 GJA3 E4F1 ZBTB35 PPP1CB MRPL49 KRTAP5-7 DDX24 ORC1 RBM17 NUP155 PSMD8 MCM3 CENPO NR2C2AP POLR3D C9orf78 INS CPOX MED28 ACIN1 MRPL47
PDCD5 METTL1 ZNG1B DPH6 UTP6 PPP2R3C SCD ATF4 NUP107 UBA5 BDP1 SRP19 XRN1 RPL26 TNNT2 TIPIN LENG8 WTAP NCAPH MED10 NCAPD2 TNNT1 RRAGA PTDSS1 VPS41
COG2 MRPL40 RPL34 TAF1B MRPL54 NOC2L EXOC5 FAM86B1 DDX27 GTF2H2C DSCR4 SRCAP HNRNPL CWC25 MRPS34 THOC3 HNRNPM AAMP BRCA2 CTU2 POP7 PPP1R2 KLC2 SMC5 CHMP1A
SLC35B1 SURF6 UFL1 ZW10 DHX36 RNPS1 MTG1 CCAR1 ZFP90 ZNF468 GTF2A1 BUD13 POT1 ZNF254 FASTKD5 STIL RANBP1 ZNF335 GMNN LAMTOR2 HSPA14 MYO1H POGZ KATNB1 CSNK1A1
CARS2 PELO PFDN4 SKA1 DCTN4 TRIP6 SDC1 TEX10 TUBB8 TIMM29 RNF168 CTU1 ORC4 GTF3C5 CLTC COX6C OR6F1 BRCA1 REV1 TMED8 MRPL27 DCTN3 HYPK FXN TPR
CYS1 TFAM SNRNP48 MED9 ISCA2 PDCD6IP MZT1 PDE4DIP HOXD13 ELOC MRPS9 AGAP5 NELFE ATP6V1D GOSR2 C1QBP NUP160 NOL8 OTOP1 ZDHHC17 PCBP1 DDX18 USF2 RNF20 SET
MRPS31 TSLIG3B BTAF1 LSP1 MICOS10 FBXW11 SFR1 SUPT4H1 DHX35 GCN1 MRPL38 RFC4 DIMT1 RPAP3 POLG2 GTF3C4 RHOA GRAMD1A SON BARD1 ODAD1 KAT5 CPNE7 CYC1 HECTD1
NBPF3 TSFM EXOSC9 SRF EIF1 PSMC2 ZC3H18 OR1J1 PALB2 ZCCHC9 ELAVL1 NUDCD3 NOLC1 NME6 POU5F1B MOG PPIL2 CHGA COASY COX5A RNF4 H2BC6 SMARCE1 MRPS28 ZSCAN20
GABPB1 IYD STRN COX7C PFN1 PPY ZNF692 CWF19L2 PARN ACTR1A MED29 SOX9 CEP55 HGS DSCC1 KCMF1 ATRIP AATF OR7D4 PNN MRPS18B ATP5PB ZNF133 CENPT UTP3
FAM32A WBP1L MRGBP SETDB1 EIF2B5 RBM28 ATXN10 LIN9 ATP5MG CFDP1 MRPL30 ATXN7L3 SCAF4 DDX39B PPP1R15B BRPF1 SUGP1 CDK11A TPP2 POP4 CWC27 UQCRC2 SLC25A3 COX17 729574
RPP38 PET117 ZFP69B OR2T3 FEM1A ANAPC10 ATP5PF OR1D2 MAPKAP1 USP8 TMED10 RPRD1B USP37 RANBP2 RPL6 RPUSD3 SDHD CLSPN ERCC4 H2AZ1 RSRC2 ELOF1 ENO1 TCOF1 DDX19B
PPRC1 UTP25 CTAGE9 ALYREF H2BC15 YJEFN3 EIF2S2 DNAJC19 ILK CYP2A13 ZNF407 BHMT2 RGPD6 LINC03124 ATMIN GPHRA NKAPD1 EXOC4 PYM1 SOD2 MRPL50 MRPL24 ACHE PXN MRPL19
EXOSC3 MYADM UQCRB ZBTB7A LAMTOR3 MTERF4 CENPL RBAK-RBAKDN MCRS1 ACLY SSBP3 ATP6V1H KRTAP9-4 INTS15 OLFML3 H2AC20 GTF3C1 C19orf53 ACTR5 ANAPC13 SLX9 TRMT10C PPIL1 PHAX GTF2I
POLR1G ZMYND8 RTEL1 SLC4A5 ERCC3 SMARCA5 VPS51 DPH5 YPEL5 RPL41 CPAP PTBP1 FRG2 ABT1 ERVW-1 MRM2 CADM4 RFFL MRM3 NOM1 PFDN5 COX15 RPS19BP1 URB2 LRRC37A3
LURAP1L MTRNR2L6 FOXD4L6 ZNG1C RPL7L1 SEC61B MRPS7 NDUFB4 KRT18 MRPS18C NPM1 BRD2 ARMC6 RHOQ DIDO1 NPHS1 MRPL44 KRTAP4-2 LYZL4 ARID3A GTPBP8 GSDMA DPH1 FGF10 MIX23
EIF4G2 MINDY2 NPIPA5 COX5B ZNF382 EEF2KMT GOLGA6A GLRX3 CHTF18 NPAT ATOH1 TADA1 MRPL37 NUDT4 SLC9B1 DYNLL1 RPUSD4 CIP2A ZNF816-ZNF321P VPS18 CHLSN DMRTA2 MPPED2 TRMT6 DBF4
CCT7 UFSP2 ACTB PPIA C8orf44 USP10 GOLGA6L6 CRIPTO GATC OR13F1 CASQ1 GABPA ZNF442 BRK1 RNASEH2B ZNF480 HSP90B1 NDUFS1 CYFIP1 RIOK2 OR8A1 LIMS1 ACO2 MTRF1L SDHC
NDUFB9 TMSB10 H2BC17 TEDC2 SYNCRIP TUBA3D RPS27 HAUS8 PTMA LCE3C MTRNR2L1 CCDC106 RBIS ZBTB17 MRPS18A ASS1 CIT GFM2 ZNF676 OR4S1 EIF3J RAD50 UNC45A RIC1 CTBP2
OVOL2 SMAGP SGPP1 LAMTOR4 STAT5A MRPS26 TAF1D LCN10 ESCO2 ANKS6 KCNC3 PPAN-P2RY11 POTEC FTMT CXXC1 SLC16A5 ZWINT C19orf25 WDR36 OR11H1 TIMM22 CCDC78 TMEM242 FNBP4 ATP6V0D1
VPS35 PAXIP1 HMGCR JHY PTCD1 CFD OR1E2 SETD2 SLC39A5 ECT2L VPS33A UQCRFS1 CXCL14 RAD52 TMEM130 SRPRB MRPL42 PRDM10 INO80 UFC1 ISG20L2 YEATS2 OR2C3 ING3 AURKAIP1
TIMCC EPN3 PLEKHG3 SFSWAP OR2T4 DNTTIP2 TTC14 UBE2D3 MANF SH3RF2 RBFA ODR4 CSDC2 TAF6L COG1 OR10C1 CAMLG E2F6 ZWILCH GLRX5 MYBL2 WDR4 MTRNR2L8 SPDYE2 DCPS
TMEM184A SRRM4 TRUB2 TEFM SINHCAF DDX21 NGDN ALG8 GATB COX19 UPF3A ZNF14 OR2T5 ACTR1B SRRT PIK3CB TUBGCP6 GLE1 LRRC37B PA2G4 HSPA13 OR4C6 H2BC3 BCAR1 RBX1
EMC4 REV3L RPL30 MRPL51 NUP62 BRD8 WDR86 CDIN1 TSEN34 NUCKS1 POMP OR2T29 HMGB1 COP1 LARP1 TNNI3 IBA57 STARD7 WDR59 ANKRD49 FOXC2 GOLGA8K POC1A GYS1 NAF1
HS3ST6 NKX2-5 SRPRA CENPS CPSF6 ANLN TGFB1I1 NDUFB7 GLMN NDUFA11 DCTN1 KANSL1 H2AC12 DDX28 EXOC2 OR4N2 CD2BP2 MKRN1 ZNF284 TIMM17A WSCD2 SLC38A7 SEC11A PGLS DPY19L2
RUMY2 CCP110 BCL9 SLC35G6 PSD4 MSTO1 NDUFS3 PC PRPF40A CDRT15P3 RRAGD GLTPD2 CCDC144A HMGA1 COA6 COPS2 INO80B RNF40 MRPL11 ADAM23 TMT1A GTF3C3 UQCRC1 OPA1 NDUFB3
NDC1 ZNF35 ZNF835 SIGLEC14 MED19 MED23 FAM161B NAA35 TMEM41B DEK MTERF3 CKS1B
